Organism: Homo sapiens
Source: Enrichr library LINCS L1000 Chem Pert
Set type: genes differentially expressed after treatment with a drug or compound
Resource: https://clue.io/

Up-regulated or higher (31):
- RYR1 (ryanodine receptor 1)
- BAMBI (BMP and activin membrane bound inhibitor)
- EFEMP1 (EGF-like fibulin extracellular matrix protein 1)
- GLUL (glutamate-ammonia ligase)
- KIZ (kizuna centrosomal protein)
- NUPR1 (nuclear protein 1, transcriptional regulator)
- LAMP5 (lysosome associated membrane protein 5)
- CDH1 (cadherin 1)
- GMPR (guanosine monophosphate reductase)
- AEBP1 (AE binding protein 1)
- RRAGD (Ras related GTP binding D)
- APOE (apolipoprotein E)
- IFITM1 (interferon induced transmembrane protein 1)
- CDKN1C (cyclin dependent kinase inhibitor 1C)
- SPINK1 (serine peptidase inhibitor Kazal type 1)
- ARID5B (AT-rich interaction domain 5B)
- S100A8 (S100 calcium binding protein A8)
- CDKN1B (cyclin dependent kinase inhibitor 1B)
- IGHM (immunoglobulin heavy constant mu)
- ID3 (inhibitor of DNA binding 3)
- CDH3 (cadherin 3)
- SPARC (secreted protein acidic and cysteine rich)
- HLA-DQA1 (major histocompatibility complex, class II, DQ alpha 1)
- RARRES1 (retinoic acid receptor responder 1)
- RBP1 (retinol binding protein 1)
- ADA (adenosine deaminase)
- MEIS2 (Meis homeobox 2)
- MATN2 (matrilin 2)
- LEF1 (lymphoid enhancer binding factor 1)
- ARG2 (arginase 2)
- LRP4 (LDL receptor related protein 4)

Down-regulated or lower (65):
- ACOX2 (acyl-CoA oxidase 2)
- ADRB2 (adrenoceptor beta 2)
- AGTR1 (angiotensin II receptor type 1)
- AREG (amphiregulin)
- ARHGEF2 (Rho/Rac guanine nucleotide exchange factor 2)
- ASPH (aspartate beta-hydroxylase)
- BZW2 (basic leucine zipper and W2 domains 2)
- CADM1 (cell adhesion molecule 1)
- CCL20 (C-C motif chemokine ligand 20)
- CCND1 (cyclin D1)
- CD24 (CD24 molecule)
- CFLAR (CASP8 and FADD like apoptosis regulator)
- CLU (clusterin)
- CRIP1 (cysteine rich protein 1)
- CYB5A (cytochrome b5 type A)
- DDX3Y (DEAD-box helicase 3 Y-linked)
- DNAJC12 (DnaJ heat shock protein family (Hsp40) member C12)
- DUSP4 (dual specificity phosphatase 4)
- DUSP5 (dual specificity phosphatase 5)
- DUSP6 (dual specificity phosphatase 6)
- EPHA2 (EPH receptor A2)
- EREG (epiregulin)
- ETV5 (ETS variant transcription factor 5)
- FAS (Fas cell surface death receptor)
- FBP1 (fructose-bisphosphatase 1)
- FEZ1 (fasciculation and elongation protein zeta 1)
- FOSL1 (FOS like 1, AP-1 transcription factor subunit)
- GLIPR1 (GLI pathogenesis related 1)
- GNG11 (G protein subunit gamma 11)
- HMGA2 (high mobility group AT-hook 2)
- IER3 (immediate early response 3)
- IKZF1 (IKAROS family zinc finger 1)
- IL6 (interleukin 6)
- KDM5D (lysine demethylase 5D)
- KRT15 (keratin 15)
- KRT19 (keratin 19)
- KYNU (kynureninase)
- LIF (LIF interleukin 6 family cytokine)
- MAFF (MAF bZIP transcription factor F)
- MAP1B (microtubule associated protein 1B)
- MCL1 (MCL1 apoptosis regulator, BCL2 family member)
- MGLL (monoglyceride lipase)
- MMD (monocyte to macrophage differentiation associated)
- MYC (MYC proto-oncogene, bHLH transcription factor)
- NPY1R (neuropeptide Y receptor Y1)
- NT5E (5'-nucleotidase ecto)
- NTRK2 (neurotrophic receptor tyrosine kinase 2)
- PHLDA1 (pleckstrin homology like domain family A member 1)
- PHLDA2 (pleckstrin homology like domain family A member 2)
- PLAU (plasminogen activator, urokinase)
- PLAUR (plasminogen activator, urokinase receptor)
- PRKAR2B (protein kinase cAMP-dependent type II regulatory subunit beta)
- PTHLH (parathyroid hormone like hormone)
- RPS4Y1 (ribosomal protein S4 Y-linked 1)
- SDC4 (syndecan 4)
- SERTAD2 (SERTA domain containing 2)
- SFRP1 (secreted frizzled related protein 1)
- SLC3A1 (solute carrier family 3 member 1)
- SOX9 (SRY-box transcription factor 9)
- SPRY2 (sprouty RTK signaling antagonist 2)
- SPRY4 (sprouty RTK signaling antagonist 4)
- TCIM (transcriptional and immune response regulator)
- TFPI2 (tissue factor pathway inhibitor 2)
- TM4SF1 (transmembrane 4 L six family member 1)
- WEE1 (WEE1 G2 checkpoint kinase)

Set: LJP005 MDAMB231 3H-PD-184352-3.33
